MECP2 KO MOUSE GSE8720 CREEDSID GENE 2418 DOWN
Mus musculus (genes given as human orthologs), ChEA3 benchmark signatures

Content: genes that go down after a single transcription factor is knocked out, knocked down or overexpressed (GEO study)

Genes (246):
ACKR3, KCNK4, RDH5, PLIN5, PSAT1, EFNA3, GNB1L, MARCKS, GPX2, AR, ITPR1, VWC2L, HAPLN4, OOEP, ARHGDIG, IER3, TUSC1, BPIFB1, CDHR1, H1-2, S1PR3, EFNB3, PIP5KL1, GHRH, S100A11,
CALHM5, CDO1, BMP2, STAT6, ITGA7, KLF4, CPXM1, NPR3, FGF11, GDPD2, SLC5A5, GLRA2, ALG13, EHBP1L1, SIDT1, HSD17B10, WNT2, CKMT1A, DPYSL3, SLC6A7, CCDC177, RSPH4A, CYB5R1, PAFAH1B3, GAB3,
CPNE9, RIMBP3, RRAS, PTGS2, MACROD1, TRIP6, SLC6A15, RAB26, CADM4, TBL1X, EPHX2, PLA2G4D, PLOD1, SQOR, KNTC1, RECQL4, TAFA3, ZDHHC22, NUDT12, NEUROG2, RNASE6, MYMK, ADAMTS1, PARM1, EBF4,
SPAG6, DOC2A, F13A1, RDH12, GPR162, CD99L2, PCDH8, VSTM2A, PRR18, SLC39A12, FOLR1, TMEM35A, ARHGEF15, PCDH19, IFITM10, H2BC4, PLA2G7, SYCE1, KRT7, RAB29, S1PR5, GPX3, ID2, MCTP1, GAS2L3,
SLC7A3, GAP43, ERN2, KIF4A, CD164L2, MEGF10, GRHL1, GLS2, PLCD3, CNTLN, STBD1, SLC46A1, PPARGC1A, NFKBIE, CHD3, ALDH1A1, ADCYAP1, ISLR2, CBLN2, PTGR1, PLD2, SPDEF, PAQR4, GOLM2, SLITRK5,
MDH1B, KLHL1, SPRN, FAM131B, VAMP8, YDJC, HSPH1, SRPK3, ADGRE1, MAL2, PARP16, NNMT, KRT19, SLC27A3, ITM2A, PLA2G3, CORO1A, MKI67, TMEM170A, SEMA4A, BTLA, ITPRIPL2, SLCO1C1, RFLNA, KLHL4,
SULT2B1, RPRML, MARCKSL1, UNC119, ECEL1, TSPO, PKIB, ARRB2, BFSP2, SOCS2, CRB1, PIRT, CGREF1, CDH7, SLC10A3, NUDT17, HPCA, GRIA3, GSTT2, GATM, CD24, GAST, TSPAN4, TMEM40, GLTP,
MCF2, CRISPLD1, BEST1, DGKQ, FHIT, PAPPA2, KRTAP17-1, PPP1R1A, PPP1R14C, LGALS7, SPINK8, RBFOX3, WNK4, GSTK1, NPAS4, LORICRIN, AGRP, FXYD7, MMP17, SNHG3, IRS1, C1QTNF3, PCSK1, SPAG4, THBS4,
FAM47E, TMTC4, CELA2A, COX7A1, TACR3, CALCR, PPA2, ABRACL, KCNK6, FAM89A, NREP, SLC18B1, HMGCR, MAOA, PGAM2, WLS, HSPB1, SLCO4C1, RAB34, CCN3, SYTL2, TM4SF5, CSRP3, TMEM121, RASL10A,
NRBP2, DPPA2, SHISA3, TRAF3IP2, METTL5, H2AC25, PTGER4, PPM1J, GUCA1A, DACH2, FXYD5, PGM2L1, EFCAB12, COL17A1, CDKN1A, TMEM119, RNASEH2C, TNFRSF12A, AK8, GABRG1, TMEM141
